Set: A549 BARASERTIB 10NM 24H
Species: Homo sapiens
Database: Enrichr library Sciplex Drug Perturbation Signatures 2025
Set type: genes differentially expressed after treatment with a drug or compound
Resource: https://jaspar.elixir.no/

Up-regulated or higher (500):
MKLN1, ARHGEF11, KIFC3, MBD5, ALG13, CPNE4, EDEM2, SMURF1, ASCC3, RPL35A, RABGAP1L, BICC1, ZKSCAN1, YIPF5, ABTB2, EPB41L1, PDE7B, NR3C1, MGST1, SYT1, AGR2, TM4SF20, MINDY3, CMIP, SYNE2,
CBX5, TM7SF3, TTC9C, DDX60L, GULP1, PLEKHA5, EGFR, RARB, RERE, METTL15, ANK3, CLU, UGDH, FOCAD, COL26A1, TTC7A, SEL1L3, MRPL30, ATRAID, ATAD2B, ANXA11, SLC35F3, B4GALT4, CUL2, RICTOR,
TXN2, HDGF, BAX, NBEAL1, USP33, ARL15, APRT, ANAPC11, RPS13, GDNF, SACK1H, GCLM, NQO1, NCEH1, TRAM1, ARHGAP18, BCL2L1, ADIPOR2, CRK, HSPBP1, CYP4F3, ITGB1, HUWE1, UBL4A, LCLAT1,
MUC13, DTX2, CAPN2, ATF7IP2, STX1A, GPX2, RPS27L, PTPRF, COL4A4, INTS10, RPL26, LMNB2, CADM2, PREPL, ATP5F1B, MDM2, CLPTM1, SPATS2L, S100A4, FLNB, CDC23, INVS, NEBL, ACVR1, LGALS3BP,
CALR, AGO3, GET3, SCAMP5, ABTB3, PLEC, HIF1A, PDGFD, RORA, RNF217, SPATA7, CLOCK, GPAT3, UBE2G1, PATJ, TMEM41B, ARSD, CREB3L4, CYCS, EEPD1, PHLDA3, R3HDM2, TUFM, DTWD2, FGD6,
SUCLG2, HSPG2, S100A6, SLC39A11, LDHA, DOCK4, EMP3, CD81, FGD4, GDE1, RPS19, STX8, BCL2L13, DIPK1A, PPIB, ACAD10, UNC13B, PPIG, RRP7A, RPL4, SCD, NCOA2, RTN3, RBMS2, CPLX2,
DPP8, DST, LHFPL2, GPRC5A, CUEDC1, OSGIN2, PTGR1, CACNB4, VEGFC, ATP1B1, DENND1A, PACS1, ZNF532, DDX1, PNO1, PCMT1, PPM1H, AFF1, KIF3C, ANXA1, PHYH, NFIB, SOCS6, HSD17B4, SLC38A6,
MGAT5, COMMD1, AGFG1, ATXN7L1, MICAL3, PFN1, PJA2, NT5C2, RPL12, PTPRM, ABHD2, RAB3B, DHX32, MRPL4, SMAD3, ACER2, CCND3, LRP10, ANXA2, SEMA3A, UBTD2, SPTBN1, KLHDC10, SSR4, TMSB10,
PTPRJ, ALDH3A1, NRCAM, PDE4B, ERLEC1, PCBD2, ZNF680, IP6K2, ASTN2, SNU13, MBNL2, SYNE1, PLCB4, AP2M1, SNX29, PTGS2, RPS2, THSD4, PPP3CA, AKR1C1, PACSIN2, OSBPL10, LRBA, CYB5B, P3H2,
MYOF, CDC42EP4, USP40, SNF8, PRNP, MSI2, ZFHX3, EIF4G3, PKM, TEX10, PTPN14, STN1, EPHX1, MAST4, AKR1C3, TMEM214, KPNA4, R3HDM1, FAM91A1, SNW1, MCM3AP, RSPO3, SYNJ2, IGSF11, SH2D3A,
PLS3, MRTFA, SFT2D2, GPR39, OTUD7B, TMEM63B, CAMK2D, PICALM, ABCG2, REV3L, CSTPP1, POC1B, SRGAP2, GPATCH4, PRKCI, SH3BP4, ARPC2, TMEM135, VPS35L, CSTF3, PTPN12, DSTN, NFIA, CLIP1, PROCR,
ITGB5, TKT, HS2ST1, PLXNA2, GSK3B, CCDC88A, ZCCHC7, PCED1B, NRP2, AMBRA1, RAB10, TNFRSF10A, KIF21A, ADGRL2, SIPA1L3, NLGN4Y, SIK3, LAMC1, ARRB1, NEMF, ARHGEF12, GSAP, MDM4, MBTPS2, SERPINA2,
MARK2, NCOA3, CEACAM6, HEATR5A, BMPR2, LURAP1L, SPG11, SLC2A6, GMCL1, LDAH, PSMD14, RPS24, SIL1, UTY, ERBIN, KLHL22, TNKS2, MKKS, CDKL5, ZNF782, KRT18, LPP, ANKRD11, ZNF148, TBC1D5,
DHCR7, MYO1E, PHF21A, DYNC1LI2, MED12, IGF1R, TPD52, ALDH3B1, SRGAP1, OSBPL3, TUBB, BSG, B4GALT5, CIZ1, ST3GAL2, SERTAD2, CDPF1, GLYAT, PLXNB2, ERC2, WASF2, EPHA2, ACSL3, SFTPA2, PRPF40A,
SOCS5, LDHB, CS, NFE2L2, NIBAN2, RPL37A, ABL2, ANKFY1, GRIN2B, APP, NUCB1, MYEOV, ACTN4, TCF7L1, MAN2B1, NEDD4L, MAML3, RPH3AL, UEVLD, ASCC1, UQCRQ, LRIG2, TMOD3, TNS3, HERC4,
ENAH, RALGAPA1, EXOC4, S100A10, ARPC3, BASP1, VPS13C, HACD3, MAD1L1, TAF1, FAM135A, ARHGAP10, KRT19, ADAM23, ARSL, ZNF609, NXPE3, CDR2, HSD17B12, CTNND1, FAM219A, DCAF10, AKIRIN1, AKR1B10, HMOX1,
SLC2A1, MLLT10, HORMAD1, SKIC3, REEP5, TGFB2, MYO1B, RBM47, GCNT3, CHSY1, TMBIM6, CXXC1, PTPN4, URB2, EPN1, MACF1, NOL10, STRBP, MBNL1, CLTC, RUFY2, AFF4, DENND6A, RHOT1, SLC7A5,
RBFOX3, DPH6, VPS13D, FNBP1, SLC25A24, BICRAL, YAP1, AFTPH, PHC3, GOLGA2, CHD8, CADM1, PPP1R13B, NRIP1, PLPP1, MAP7, PTMS, SLX4IP, ALDH1A1, HMGCS1, DDOST, EXOC6B, TEAD1, TPD52L1, DCAF6,
BTRC, SUMF1, LITAF, DEGS1, ARHGEF3, DTNBP1, UQCRC2, LDB2, TOM1L2, ZFC3H1, JUP, FKBP15, ABCC2, KRT8, CDIPT, FBXO11, PRKAR1B, ABCC1, CAVIN1, ELMO1, NPEPPS, CAMKMT, MLEC, COL5A2, UBE2R2,
ANXA4, MPG, PCM1, SPIRE1, SOCS4, SAMD5, ESYT2, DIS3L, STAU1, CAP1, STAT3, FAT1, IMMP2L, DDB2, LAMB1, NUDCD3, GCNT2, FAM107B, TAGLN2, FRMD4A, SMYD3, VEZT, NF1, DIAPH2, SLC35B4

Down-regulated or lower (500):
AATF, ABCB10, ABCC3, ABL1, ACBD3, ACIN1, ACLY, ACTG1, ADAM10, ADGRG6, ADNP, AFG2A, AK1, AKR1C2, AKT3, ALDH18A1, ALDH3A2, ANKIB1, ANP32A, AP2B1, APBB2, AQP3, ARB2A, ARF1, ARHGAP11B,
ARHGAP26, ARHGEF28, ARID2, ARIH1, ARL8B, ARTN, ASPM, ATAD2, ATAD5, ATE1, ATF4, ATXN1, ATXN10, ATXN2, B4GALT1, BABAM2, BAZ1B, BAZ2B, BBX, BCAS1, BHLHE40, BMPR1B, BPTF, BRAF, BRCA1,
BRCA2, BRIP1, BUB1, BZW2, C5, CA12, CACNA1D, CAPRIN1, CARMIL1, CATSPERB, CCDC12, CCNT1, CCT4, CD46, CDC42BPA, CDC42BPB, CEMIP2, CENPE, CENPF, CENPP, CEP112, CEP170, CEP350, CERT1, CHD4,
CHD7, CLCN3, CLNS1A, CMSS1, CNTLN, COP1, COPB1, COX6B1, CP, CPT1A, CRIM1, CRLF3, CRTAP, CSE1L, CSNK2A2, CTBP2, CTNNA1, CTSD, CXCL5, CYP24A1, DAPK1, DARS1, DCAF7, DDX46, DDX52,
DDX55, DGKH, DHDDS, DHX9, DIAPH3, DIS3L2, DKC1, DLGAP3, DNAH14, DNAJC5, DNPEP, DOCK1, DOCK10, DOCK5, DTL, DYNC2I1, ECPAS, EFNA5, EHBP1, EIF3A, EIF3B, EIF5B, ELF2, ELL2, EML4,
EPS8, ERC1, ERCC6L2, ETF1, EVI5, EXOC6, EXT1, EZH2, EZR, FAF1, FAF2, FAM168A, FANCA, FANCI, FAR1, FBXO17, FCGBP, FCHSD2, FGA, FGB, FGL1, FKBP5, FLVCR1, FMNL2, FN1,
FNDC3B, FOSL1, FOXP1, FRMD3, FRYL, FSTL4, FTL, GABRB3, GAPDH, GAREM1, GART, GCLC, GEN1, GLIS3, GNA13, GNE, GOLGB1, GOSR1, GPATCH8, GPCPD1, GPD2, GSPT1, GSR, HDAC4, HECTD4,
HELLS, HERC2, HGSNAT, HIP1, HMGA1, HNRNPC, HNRNPUL1, HSP90B1, HSPD1, IGFBP3, IGFBP4, IL15, IL6ST, ILKAP, ILRUN, INHBB, INTS1, IPO7, IPO9, IQGAP1, IQSEC2, IREB2, ITGA3, ITGA6, JADE1,
KANK1, KANSL1, KATNBL1, KDM5B, KIAA0319, KIDINS220, KIF13B, KIF14, KIF18B, KIF1B, KIF20B, KLF13, KLF5, KLHL42, KMT2C, KMT5B, KNL1, KNTC1, LARGE1, LLGL2, LOC112694756, LPCAT3, LRIF1, LRP6, LSM14A,
LTBP4, MACO1, MAGI3, MANBA, MAP3K20, MAP4K3, MARCKS, MARK3, MBOAT2, MCL1, MCM10, MCM7, MECP2, MED13, MED13L, METTL16, MIS18BP1, MISP, MKI67, MON2, MORF4L1, MORF4L2, MPHOSPH8, MPHOSPH9, MSH2,
MSH3, MTUS1, MUC5AC, MUC5B, MUSK, MYCBP2, MYH10, MYO19, NAP1L1, NCAPG2, NCOA7, NCOR1, NCOR2, NFAT5, NFATC2IP, NHSL1, NOSTRIN, NPAT, NR1D2, NRAS, NSD2, NSMCE2, NSRP1, NTRK3, NUFIP2,
NUP155, NUP160, NUP62, NVL, P4HB, PABPC1, PAFAH1B2, PALLD, PAN3, PAPSS2, PARD3, PARPBP, PCDH9, PCDHB16, PCMTD1, PCYOX1, PDE10A, PDE4D, PDE8A, PDIA5, PDLIM5, PER2, PHB2, PHKB, PHLPP1,
PHYKPL, PIP4K2A, PIP5K1A, PIR, PITPNC1, PKN1, PLCB1, PLD5, PLEKHA6, PM20D1, PMEPA1, PMM2, POGZ, POLA1, POLR2A, PON2, POTEF, PPARG, PPM1G, PPP1R9A, PPP2R2A, PRC1, PRDX1, PRG2, PRKAG1,
PRKCA, PRKD2, PRMT3, PRPF38B, PRRC2C, PSD3, PSMD5, PTBP2, PTCD3, PTK2, PTPN11, PTPRK, QRICH1, R3HCC1L, RAB1A, RAB31, RAB6A, RABL6, RAI14, RALY, RAP1GAP2, RAPGEF1, RBL1, RBM28, RBM6,
RFX2, RHOA, RIN2, RIOK3, RNASE1, RNASE12, RNF213, ROCK2, RPL13A, RPL15, RPL18, RPL23A, RPL28, RPL29, RPL35, RPL8, RPLP0, RPLP1, RPRD2, RPS11, RPS5, RRAS2, RRM1, RTTN, RUSC2,
SAE1, SAMD8, SCFD1, SEPTIN6, SET, SETD5, SF3B3, SFXN1, SHANK2, SHTN1, SKA2, SKIL, SKP1, SLC16A4, SLC22A23, SLC25A13, SLC25A2, SLC38A2, SLC3A2, SLK, SLMAP, SLPI, SLTM, SMAD2, SMC4,
SMC5, SMG1, SMIM44, SMOC1, SMOX, SND1, SNRNP70, SNX5, SPECC1, SPIDR, SPINT2, SPOP, SQSTM1, SRPK1, SRRM1, SRSF4, SSR2, ST6GAL2, STARD7, STK24, STK39, STRN3, SUPT16H, SYMPK, TACC1,
TACC2, TANC1, TANK, TASOR, TBC1D8, TCF12, TCF25, TESC, TET3, TFPI, THOC2, THRB, THSD7A, TJP1, TLK1, TMEM41A, TMPO, TNPO1, TNRC6A, TOP2A, TOPBP1, TOR1AIP2, TPI1, TPR, TPX2,
TRA2B, TRAP1, TRIM33, TRIO, TSPAN14, TTC28, TTC7B, TTL, TUBA1B, TUBA1C, TUBD1, TXLNG, TXNRD1, UBAP2, UBE2D2, UBE2K, UBE2Z, UBE3C, UBR1, UBR3, UBR5, UBXN7, UHRF2, UIMC1, UNK,
USP37, USP48, UTP6, VIM, VKORC1L1, WAC, WDPCP, WDR43, WRN, WSB1, WWOX, XPNPEP3, XPO1, XPR1, YME1L1, YWHAQ, YY1, ZBTB20, ZBTB4, ZFR, ZMYM4, ZNF652, ZNRF3, ZSWIM5, ZZEF1
